Organism: Homo sapiens
Source: Enrichr library LINCS L1000 Chem Pert Consensus Sigs
Set type: genes differentially expressed after treatment with a drug or compound
Resource: https://maayanlab.cloud/sigcom-lincs/#/Download

Up-regulated or higher (244):
SERPINF1 TNFAIP6 ENPEP KLK11 TRPV2 RGCC EMX2 RRM2 LYPLA1 RTP4 PRPF4 PIR RNASE1 COMMD8 PLAC8 CCNF RNASET2 IFRD2 AK4 CD248 LAMP3 AZIN1 CST7 CDK14 UPK1B
APOLD1 KMO SIVA1 TEX30 ENC1 MAT2B FABP7 PARM1 CCNE2 ARHGDIB SPRR3 COXFA4L2 TSPAN1 HTRA1 DNTT NIP7 PPP1R16B RAPGEF5 CYP2J2 DCUN1D1 NDUFB5 PIK3C2B SST HEY1 DYRK4
LPL LAMA4 MAB21L2 KCNJ8 CHL1 GAS1 TMPRSS4 TRAPPC2L PPP2R3C MRPL11 SLC15A2 MMP12 AMACR CASP7 CLIC1 PDLIM3 CYP1A1 LMO2 NAT1 BSPRY LDB2 SLC39A8 CYB5A SINHCAF TBX2
HOPX E2F2 ZNF124 ACP5 PRPS2 KLK10 RPS4Y1 GUCY1A1 SHCBP1 POLE3 B3GNT2 ATOX1 CLDN8 ATP6V1G1 SGCB RGS4 CFAP20 DMAC2L FLT3 KIF20A PLN PLCB1 EHF EVI2A GTPBP8
PTDSS1 SLAMF7 RGS5 RGL1 CLDN10 GALNT6 SNRPG ABCG2 KLK8 SLC25A5 SLC31A1 NUDT9 S100A9 DOK5 KCNJ2 SLC4A4 CYCS PLVAP PLIN2 LYPD1 NOTCH3 TCN1 BZW2 CD99 PLK1
CRABP1 ALDH3A1 OSTF1 MRPL15 WT1 GNAQ CCK PITPNC1 DOCK4 TSPAN7 PEX2 STATH VWF NES BATF3 CD53 IER3 CAMK2N1 GPNMB DEFB1 TSPYL5 STOM GATM HNMT ACTA2
SPATS2L PTGER4 RPL39L COX7A2 SMYD2 BCAT1 FAR2 G3BP1 SKP1 ITGA4 RGS10 MMP9 THBS1 CXCL8 SET PDE4B GUCY1B1 CYP4B1 CD93 BICD1 SPON1 POLE2 CBFB ANAPC15 TDP1
SPRY1 LYN TXNL1 KLK6 OLFM1 FABP5 SRPX2 GSTO1 TXN KLK7 HSPA2 CASP4 STEAP1 AQP4 SPRY2 ATF3 RBP1 HOXC6 MAP2K6 LCN2 CGRRF1 ANXA1 RPL26L1 GMFB UGCG
RHOH SLC5A6 ACYP2 ADH5 MREG NXT2 SPARCL1 TTF1 PYCARD ACAT2 ZNF200 GYPC TFPT PLGRKT SLC12A2 FAM107A IER3IP1 RPA3 SUMO3 RARRES1 MMP10 DUSP6 EGLN3 BBOX1 LAMP5
IFI16 CHST1 ITM2C MUC16 CLEC2B CBR3 LPAR1 NMI TPM4 GOLT1B S100A7 LY86 SPC25 AQP3 WFDC2 RRAGD BPIFA1 SORL1 BHLHE41

Down-regulated or lower (242):
ABAT, ABCC10, ABCC3, ACADVL, ACSL1, ACTN4, ADARB1, AFP, AHCYL1, AKR1B10, AKR1C1, AKR1C2, AKR1C3, ALDH2, ALDH3A2, AMOTL2, ANKRD11, ANKRD27, AP3D1, APLP2, ARAP1, ARG2, ARHGEF40, ASNS, ATG4B,
ATP6V0A1, AZGP1, BEX1, BLVRB, BMP2, BMP4, BRD4, BTBD3, BTG2, CADM1, CAPRIN2, CBS, CCNL1, CCNL2, CD151, CDA, CDC20, CDC34, CDK5RAP3, CDKN2A, CHGB, CKAP4, CKB, CLC, CLIC3,
COCH, COL2A1, COL4A5, COL4A6, CPA3, CPB1, CRISPLD2, CTSA, CTSB, CXCL13, DACH1, DDAH1, DHRS1, DHRS7, DLX2, DMPK, DNAJA3, DNAJB2, DNAJC6, DSP, DST, DVL1, ECHDC2, EEF1A2, EFHC1,
ELP1, EML3, ENAH, ENTPD4, EPS8L2, EREG, EXT1, F13A1, FADS3, FAM110B, FAM117A, FAM50A, FBLN1, FBXW12, FCER1A, FGF9, FGG, FHL1, FSTL3, GABBR1, GADD45A, GATA2, GLS, GNA11, GNAS,
GOLGA4, GOLGA8A, GOLGB1, GPATCH8, GRIA2, GSE1, GTPBP2, HDC, HK1, HNRNPH3, ID1, IDE, IGF2R, IGFBP6, IGHMBP2, INPPL1, ITGA3, ITGBL1, ITPR3, KAZN, KCNK3, KCTD5, KLC1, KRT18, KRT7,
LAMB1, LGR5, LIMCH1, LMO3, LPIN1, LSS, LTBP3, LTBP4, LUC7L3, MAF, MAGEA3, MAGEA6, MAN2A1, MAN2C1, MAST2, MET, MGAT4B, MICAL1, MICAL2, MICALL2, MTCL1, MTMR11, MYO6, NAV2, NBPF10,
NID1, NINL, NKTR, NOTCH2, NPC1, NPIPA1, NUPR1, NXN, OLFM4, OSBPL10, P4HB, PACSIN2, PAN2, PBX3, PBXIP1, PCP4, PDGFC, PDZRN3, PEG10, PER1, PER3, PGGHG, PHACTR2, PIEZO2, PILRB,
PKD1, PLAGL1, PLD3, PLEKHB1, PLXNB2, PNISR, PNN, PPL, PPME1, PRKCA, PRKCZ, PRP4K, PSAP, PTCH1, PYGB, PYGL, QPCT, RASA4, RBCK1, RBM6, RPL10, RTN2, SCNN1A, SCPEP1, SELENOP,
SEMA3C, SERPINA1, SETD5, SFI1, SIK1, SIRT3, SLC38A1, SLC39A14, SLIT2, SMARCA1, SNX1, SOX11, SOX9, SPINK1, SPOCK1, SSBP2, STAT1, STC2, STK25, STK39, SULT1C2, SUN1, TBX3, TGFBI, TIMP3,
TOX3, TPSAB1, TPSB2, TRIB3, TSPO, TUG1, TXNIP, TYMP, UBR4, ULK1, USP47, USP7, VCAN, WDR19, ZNF185, ZNF638, ZSWIM8

Set: LY-2886721
